Organism: Mus musculus
Source: Enrichr library Gene Perturbations from GEO
Set type: genes differentially expressed after knockdown, knockout, mutation or overexpression of the named gene
Resource: http://www.ncbi.nlm.nih.gov/geo/

Up-regulated or higher (228):
Sfrp2 S100a8 Gm11783 Lingo1 7030407E18Rik Cbr2 Hlf Srsf5 Elapor2 Zfp3 1700110K17Rik Znf41-ps Colgalt1 Kdelr1 Dapk2 Tmem47 P2rx1 Orm1 Gm15085 2310069B03Rik Pnldc1 5730507C01Rik Kcnab1 Higd1c Slc44a2
Cyp2c54 Optc Sema3c Zcchc10 Mog Hyal1 Zfp386 Krt28 Nox4 Acaca Mylk2 Pfkfb3 AI414108 Etfbkmt LOC100505274 Fmo3 Adamtsl5 Tmt1a3 Cap2 Sirt7 Mettl24 Ccnj Pik3ip1 Smim5 Gkn3
Ifngr2 Myb Gm2223 Col4a5 Mthfd1l Iigp1 Nabp1 4921515E04Rik Tmem86a Mir100hg Cercam Synm Igtp Tapbp Neat1 Trarg1 Abcc1 Atp2a3 GM3601 Pdgfc Acot2 Rgs7bp Id4 Smim10l2a Gm11266
Prickle3 Aplnr Rsad2 LOC381765 D5Ertd798e C230085N15Rik Igfbp2 Entpd4 Scrn2 Gm13238 Msrb3 Pcx Tada2a 2410002F23Rik H2-Q6 Jph2 Rab5c Mustn1 Eml1 Xlr3b 2900054C01Rik Tcap 1700008F19Rik Stard3 Echdc2
Nlrp4f Dusp14 1700015C15Rik Susd2 Atp1b2 Hmgb1l Rhobtb1 Fhl1 Rraga Ca3 C430003N24Rik Bacc1 Actg2 G6pd2 Ccn5 4930553P18Rik Sult6b1 Gpsm2 AU022434 B3gnt5 Arl6ip5 Stum Casq1 Casp12 Net1
Tspan2 Gpat3 Kcnh2 Xlr4c Itih4 Hps5 Thbs3 Per2 Pfn1 Dubr Tmem45b Scd1 Tmt1a2 Serpina3c AA407881 Dkk3 Laptm4a Ppp1r14a Bpifa1 Inmt Vasp Fabp5 Hey2 Ccdc85b Ppp1r12a
5830443J22Rik Fn1 Gabra3 Angptl2 H2ac23 Tppp3 Osr1 Speer5-ps1 Hspb7 Smad6 Tspan4 Phkg1 AI844685 Tmem254 BC094435 Sypl1 Ube2c Npm3-ps1 B3galt2 Gm3892 Izumo4 Sgca Vwc2 Gm3893 Csrp1
Fam221b Ssu2 2900057H02Rik Coq10b Trappc3 Dbp Itga8 Pnisr Stk26 Ephx1 Or1e36-ps1 Bhlhe40 Gbp6 Pecam1 Srebf1 Gm13889 Itih3 Stk32a Tspan5 Fibin BC023105 Igkv6-23 Eif4a1 Gbp3 Psap
Ankra2 Fam81a Tppp Lonrf1 Ifit3 Lratd1 Fgl2 Irgm2 Per3 GM19651 Taf15 Sync Sparcl1 Gm8350 Nr1d2 Ghrh Acta2 Tef Cavin1 F630007L15Rik H2-Q10 Tmem117 Serpini1 AI428301 Pus7
Emb Sost 6720407P12Rik

Down-regulated or lower (371):
AY512938, Ttn, Gm19929, Cerk, Ccl6, Rnf128, Dio2, Chka, AU018552, Snapc1, Tusc2, Gne, Snord47, 1110006E14RIK, Rbp7, Gprasp2, Clec10a, Rpl3l, AA386476, Polr1has, 1500032P08Rik, Alox5ap, D14Ertd725e, B930093H17Rik, Reep6,
Eno3, Dcun1d3, Mfsd2a, Csf1r, Sned1, Wfdc17, Pln, Gadd45g, Dchs1, Acvr2a, Dapk1, Asns, Gpm6a, Ppp2r3a, Pigf, Vezt, Slc25a34, Gmpr, Lmo7, Bicc1, Ereg, Zfp229, Mn1, Slc10a6, Prxl2b,
Spaca4, Rhou, Srl, Pkp2, Bivm, Hopx, Sap30, Ago2, E130107B13Rik, Myl2, Xirp1, Aldh16a1, Lamc3, LOC100503214, Ankrd50, D2Ertd112e, Taf5, Unc45b, Casq2, Hbegf, AI956758, Arap1, Fbp1, Ngp, Trp53i11,
Cpxm2, Ndufaf6, Nubpl, Noxo1, Vegfc, Ppara, C230007H23Rik, Mink1, Myzap, Tecrl, Stard10, Mrps33, Nap1l5, E230012J19Rik, Trim63, Map1a, Ffar4, Rnf152, Ormdl2, Obscn, Zkscan17, Pierce2, Cd99, Tmem18, Ndufaf5,
Naf1, Ahsa2, Nppa, Gem, Dzank1, Popdc2, C1qa, Fyn, Mterf2, Leo1, Plekha8, Ctse, Dnm3os, Mb, 4833423F13Rik, Adprhl1, Phrf1, Acta1, Bach2, Ubtd2, Got1, Thbd, 4833414E09Rik, Bmal1, Rad9a,
Npas2, Junb, Gm15708, Actn2, Twist2, Tzmp1, Mex3d, Lama2, Rbm15, Tmem170b, 6330412A17Rik, Emilin2, 6330522J23Rik, 9030419F21Rik, Ppargc1a, Fbf1, 2810427A07Rik, BC048507, C4b, Dnajb1, Ankrd1, Basp1, Kcp, Tmsb15l, 2410006H16Rik,
Cntn6, Pigbos1, Shisa3, Myh6, Fam20a, Casc3, BB166591, Sntg2, Scn7a, Cdh11, Mims1, Hspa8, Ddit4, Me3, Ppp1r1a, Myo1d, Clock, Zfp868, Naa16, Bcl3, 9430047G12Rik, Bace2, Ptgds, Armh4, Akr1c13,
Fam124a, Cmya5, Ly96, Ccn1, Chst14, Acaa1b, Shtn1, Dcpp2, Sars2, Akap12, Gtf2h2, Penk, Fbln7, Lmod2, Txlnb, Cc2d1a, Tyrobp, Mup10, LOC100504120, Irf2, Tnni3, Ifi211, Retnla, Itgb1bp2, 4930555G07Rik,
Zfp385a, Asb11, Krt10, Gm15417, Depp1, Sorcs2, Zfp423, Rasl11b, Adtrp, Gnpda1, 2600001M11Rik, Ppp1r14c, Hrc, Ablim3, Mlip, Tpd52l1, Dpep1, Slc45a3, Gprc5a, Ssh2, Ubiad1, Yipf7, Tmem204, Lrp6, Cebpzos,
Emc9, Zbed6, 6030422H21Rik, Adi1, Igfbp4, Actc1, Fhl2, D3Wsu106e, Noct, Nipsnap1, C80998, Epyc, Zdhhc23, Irs3, Acsm3, LOC100504898, Rnu7, Smpx, Fos, Pon1, Tuba8, Kcnb1, Rrp36, Fhod3, 2310076G05Rik,
Myl7, Hsph1, D5Ertd255e, Enc1, Gm8801, Cdh2, Btg2, Vgll3, Sec23ip, Efemp1, Fxyd5, C030013C21Rik, Plcxd3, Mybpc3, Fiz1, Zmym1, Ces1f, Slc40a1, Icam1, Errfi1, Homer1, Prr13, Atf3, Bex1, Cdkn2b,
Itgb8, Rftn1, H3c14, Tuba4a, Slc47a1, Prdm15, D15Wsu126e, Trim32, Bmper, Tesk1, Timm8a1, Hand2, Pgm3, Nr4a2, Spry1, Myl3, Cmtm3, Phlda1, Cd163, Csrp3, Crybg3, Robo4, Pdk4, Smug1, Gpc2,
Tnnc1, Tnnt2, 1110038B12Rik, Dtx4, Itm2a, Krt7, S100b, Ckm, Arhgef3, Nppb, Pgam2, Myo5c, Corin, Mpeg1, C1qc, Nfil3, Rab4a, Cox6a2, Parp16, Adamtsl2, Cdc42ep2, Ocel1, A530053G22Rik, Igfbp3, Dhrs7c,
Pdpn, Klf2, Ppm1k, Nr4a1, Bckdhb, Lyve1, Mup7, GM19773, Ckmt2, Colec11, Myrf, Rassf6, Lancl3, Cbfb, C77673, Plet1os, Mylk3, C130015C19, Rasl11a, Kdr, Prrg3, Hspa1a, Mrc1, Adamts15, Mex3b,
Gramd4, Agtr1a, Edc3, Gpr137, Ppp1r3d, 2310022A10Rik, Zfp58, Med21, Mir692-1, Ccl11, Hspa1b, Retreg1, Endou, Grk5, Myom2, 9630050E16Rik, Stk10, Klf4, Unc93b1, Calml4, Fam174b

Gene list: Esr2 KO mouse GSE9371 sample 2431
Study: GSE9371
